# Almonertinib (mesylate)_NCI-H23

Organism: Homo sapiens
Source: Harmonizome dataset Tahoe Therapeutics Tahoe 100M Perturbation Atlas
Set type: drug perturbation
Association: gene-drug perturbation associations by differential expression of gene following drug perturbation
Measurement: gene expression by RNA-seq

Almonertinib (mesylate) perturbation in NCI-H23 cell line (Tahoe Therapeutics)

Increased expression (100):
TXNRD1 GRAMD1B PABPC1 SLC2A3 GAPDH TM4SF1 ERO1A POLR2A TPM3 ERRFI1 CSDE1 MKI67 PTK2 IGF1R YBX3 KLF6 ADAR ZFAND3 CCND2 RPL13A HNRNPA2B1 SMAD3 HNRNPA1 PUM2 EEF2
RPL23 EEF1G CAMTA1 KDM4B PPP6R3 EEF1A1 NCAPD2 RPL6 WSB1 SIPA1L1 KDM3A ENO1 CTTN RPS21 KDM2A FAM168A RBM33 HMGA1 AHCYL1 RPL26 NIPBL SPPL3 RPS3 RPL5 SPTBN1
ERC1 PPFIA1 PCNX1 MACF1 DYNC1H1 ACTN1 NCKAP1 TRIM33 UBAP2L NAMPT SFPQ NUP153 NUP58 MYL12A TLN1 XPO6 UBC BRWD3 UBE2H STAT1 ZNFX1 RICTOR RLIM AFF4 KMT2C
PCBP2 NF1 PFN1 TNPO3 GANAB GPBP1L1 RPL37A EIF4B WDR45B HNRNPK ENSA ITGA2 PTPRF HIF1A ABI2 H1-0 RTN4 GNAI3 OGA ARID2 ARID1A PHLDB2 SSH2 SEMA4B CTNNA1

Decreased expression (100):
- AKAP12 (A-kinase anchoring protein 12)
- HSP90AA1 (heat shock protein 90 alpha family class A member 1)
- ITPR2 (inositol 1,4,5-trisphosphate receptor type 2)
- IMMP2L (inner mitochondrial membrane peptidase subunit 2)
- PTMA (prothymosin alpha)
- KTN1 (kinectin 1)
- CCT4 (chaperonin containing TCP1 subunit 4)
- HSPD1 (heat shock protein family D (Hsp60) member 1)
- EIF5B (eukaryotic translation initiation factor 5B)
- AEBP2 (AE binding protein 2)
- RPLP1 (ribosomal protein lateral stalk subunit P1)
- HMGA2 (high mobility group AT-hook 2)
- ATRX (ATRX chromatin remodeler)
- EIF4G3 (eukaryotic translation initiation factor 4 gamma 3)
- LUC7L3 (LUC7 like 3 pre-mRNA splicing factor)
- PTMS (parathymosin)
- AFF3 (ALF transcription elongation factor 3)
- RNF145 (ring finger protein 145)
- RPS6 (ribosomal protein S6)
- ITGB1 (integrin subunit beta 1)
- INTS6 (integrator complex subunit 6)
- PKM (pyruvate kinase M1/2)
- DNAJA1 (DnaJ heat shock protein family (Hsp40) member A1)
- VIM (vimentin)
- RPL31 (ribosomal protein L31)
- SRRM2 (serine/arginine repetitive matrix 2)
- GNAS (GNAS complex locus)
- RPS24 (ribosomal protein S24)
- CCT6A (chaperonin containing TCP1 subunit 6A)
- RBM25 (RNA binding motif protein 25)
- HSP90AB1 (heat shock protein 90 alpha family class B member 1)
- MCL1 (MCL1 apoptosis regulator, BCL2 family member)
- GART (phosphoribosylglycinamide formyltransferase, phosphoribosylglycinamide synthetase, phosphoribosylaminoimidazole synthetase)
- CBX3 (chromobox 3)
- ATP5F1B (ATP synthase F1 subunit beta)
- POTEF (POTE ankyrin domain family member F)
- RSF1 (remodeling and spacing factor 1)
- HNRNPC (heterogeneous nuclear ribonucleoprotein C)
- COPA (coat protein complex I subunit alpha)
- SETD5 (SET domain containing 5)
- TAS2R14 (taste 2 receptor member 14)
- DDX17 (DEAD-box helicase 17)
- NFE2L2 (NFE2 like bZIP transcription factor 2)
- WNT2B (Wnt family member 2B)
- SMURF2 (SMAD specific E3 ubiquitin protein ligase 2)
- PCNX4 (pecanex 4)
- FTL (ferritin light chain)
- HSP90B1 (heat shock protein 90 beta family member 1)
- SNX14 (sorting nexin 14)
- EIF2AK2 (eukaryotic translation initiation factor 2 alpha kinase 2)
- ZNF638 (zinc finger protein 638)
- STYK1 (STY kinase 1)
- VDAC1 (voltage dependent anion channel 1)
- LOC102724023 (glutamine amidotransferase class 1 domain containing 3B)
- TRA2A (transformer 2 alpha homolog)
- DIAPH2 (diaphanous related formin 2)
- DENND5B (DENN domain containing 5B)
- PDLIM5 (PDZ and LIM domain 5)
- TBCA (tubulin folding cofactor A)
- DDX46 (DEAD-box helicase 46)
- RPS4X (ribosomal protein S4 X-linked)
- ATM (ATM serine/threonine kinase)
- CCT8 (chaperonin containing TCP1 subunit 8)
- PTEN (phosphatase and tensin homolog)
- FBXO11 (F-box protein 11)
- GBE1 (1,4-alpha-glucan branching enzyme 1)
- CALM1 (calmodulin 1)
- RAD50 (RAD50 double strand break repair protein)
- MDGA2 (MAM domain containing glycosylphosphatidylinositol anchor 2)
- NFKBIA (NFKB inhibitor alpha)
- CHD1L (chromodomain helicase DNA binding protein 1 like)
- ATF4 (activating transcription factor 4)
- MTHFD1L (methylenetetrahydrofolate dehydrogenase (NADP+ dependent) 1 like)
- ACBD3 (acyl-CoA binding domain containing 3)
- CDV3 (CDV3 homolog)
- PRPF40A (pre-mRNA processing factor 40A)
- UHMK1 (U2AF homology motif kinase 1)
- GTPBP4 (GTP binding protein 4)
- TUT4 (terminal uridylyl transferase 4)
- TRIM59 (tripartite motif containing 59)
- MATR3 (matrin 3)
- NPAS2 (neuronal PAS domain protein 2)
- SLC25A36 (solute carrier family 25 member 36)
- INTS13 (integrator complex subunit 13)
- NEK10 (NIMA related kinase 10)
- RPS20 (ribosomal protein S20)
- DEK (DEK proto-oncogene)
- HNRNPM (heterogeneous nuclear ribonucleoprotein M)
- PTPN12 (protein tyrosine phosphatase non-receptor type 12)
- YWHAB (tyrosine 3-monooxygenase/tryptophan 5-monooxygenase activation protein beta)
- AP1S3 (adaptor related protein complex 1 subunit sigma 3)
- NOLC1 (nucleolar and coiled-body phosphoprotein 1)
- DOCK5 (dedicator of cytokinesis 5)
- POGZ (pogo transposable element derived with ZNF domain)
- SLC39A10 (solute carrier family 39 member 10)
- SEMA3C (semaphorin 3C)
- RPL9 (ribosomal protein L9)
- RPL37 (ribosomal protein L37)
- EPC2 (enhancer of polycomb 2)
- PA2G4 (proliferation-associated 2G4)
